LRPAP1
Homo sapiens, Harmonizome dataset CM4AI KOLF21J CRISPRi Gene Perturbation Atlas

low density lipoprotein receptor-related protein associated protein 1. This gene encodes a protein that interacts with the low density lipoprotein (LDL) receptor-related protein and facilitates its proper folding and localization by preventing the binding of ligands. Mutations in this gene have been identified in individuals with myopia 23. Alternative splicing results in multiple transcript variants. [provided by RefSeq, Dec 2013] (NCBI Entrez Gene Database, 4043)

Set type: gene perturbation
Association: gene-gene perturbation associations by differential expression of gene A following perturbation of gene B
Measurement: gene expression by RNA-seq

Increased expression (240):
CLEC4A, MLN, SLX1A, ADAM29, BLNK, KLK7, CHRNG, RANBP3L, DUXB, GPRC5D, DNAH8, TSKS, ZNF556, MST1, TAS2R19, DES, C20orf204, PCDHB13, AXDND1, MEIS1, KCNA7, NFE2, OR8D4, C17orf78, IQCF1,
F5, PTGS1, GC, LRRC72, SDR16C5, NPIPA7, PTH2, TRPC5OS, PRDM16, BMP5, PCDHGA12, SMCO3, EN2, GLRA1, GREM1, PPP1R3G, ASB14, PPP1R3A, PGM5, TAS2R40, FAM153A, FOXN4, TMPRSS6, ICAM2, TMEM52B,
TWIST1, BARHL2, KIAA2012, MBLAC1, EPPIN, CXCL14, CABP4, CELF6, OR52A5, CTRL, CATSPER1, UCN, XPNPEP2, CKM, SCN10A, GUCA1C, ISM2, MLANA, LTBP2, CCDC13, ZNF467, TM4SF1, SLC28A2, MPPED1, OR2AJ1,
RAPSN, CELA2A, CCR4, RFPL3, FOXI2, MYOM3, GPR26, SLC9A3, MUSK, TACSTD2, SLC22A13, UCP3, KRT23, TMEM151A, CLDN5, SLC17A6, PRR23A, VWA3B, IL19, SCARF1, THBD, P2RX1, PLA1A, KLK6, P2RY10,
PCDHGA7, C2orf66, SLC7A9, SLC32A1, SPATA3, TREH, NPBWR1, COX6A2, CCDC27, SAMD9, SPACA9, GPR62, CTSF, POU4F3, SERPINB3, KCNA2, ADCY4, SMPD3, PRRT1B, GPR61, PRSS33, UTS2R, CALHM2, SCNN1B, SCNN1D,
H4C14, PLA2G12B, DMRT1, SIGLEC15, CYP1A1, PTGIR, SUPT20HL1, KCNJ18, KCNJ15, ZNF726, GPBAR1, ZNF703, AMER2, MRLN, AKR1B15, PCDHGB2, NBPF8, HSF4, PTH1R, ECM1, RD3, POU3F2, EDN2, MC5R, LCT,
CCNO, BTNL3, ABCD2, C11orf97, STING1, APOL4, CST7, FREM3, GABRG1, PDE4B, SIRT6, TIMELESS, C9orf43, ZBTB24, CLINT1, AKAP8L, TRNT1, CCDC141, RRAGA, LAYN, CIDEB, SAP25, EML3, CARS2, MRPL36,
PRKD3, ARSB, APELA, KDM5A, TRIOBP, TP53INP2, LEKR1, FER, KIDINS220, TMEM272, DNAJB4, SDHA, GPBP1, RBL1, GYPC, SIK3, ADCY7, BRPF3, CCDC78, RPH3A, EMILIN2, KYNU, IGSF22, PCDHA9, SLC24A5,
DRC3, LINC02798, MINAR1, S1PR5, UBE2A, KLF10, SCO1, HAUS2, PLEKHO1, TMEM170A, CISD2, RTN4RL2, TCF19, TRIP10, YY1, NDUFA1, WASHC1, NHSL2, ERP44, CARD19, ARHGEF11, HK2, ITPRIPL2, SYDE2, ZFYVE21,
SLC22A3, EGLN1, DENND4B, TPM1, WBP1L, GGCT, SLC41A3, CDH7, DRC10, KIF5C, RNF135, CMAS, SLC7A8, CSAD, SYP

Decreased expression (140):
RASL11A, PLXDC1, UBE2QL1, SULT1A3, WDR72, FGF18, VTCN1, CD177, ADGRE3, OGDHL, SLC5A8, SLC5A9, MSC, APOB, CLIC5, PON1, TNNI1, ASMT, KCNE2, LGR5, FAM221B, BTBD18, RASGRF1, CSMD3, SPINT4,
CACNG3, HPGD, PADI1, SIX5, CSRNP1, PIWIL3, TBXA2R, SPATC1, ZNF843, MUSTN1, CHRNA9, EFCAB9, TRAPPC14, ROBO2, C4orf33, AVIL, MROH8, SPIB, RPL39L, DENND1C, PEX11G, GALNT1, SRSF9, MTMR3, LTB4R,
SUZ12, HS3ST1, SPDYE10, ALPK1, CNTN3, NCOA2, MCFD2, CHODL, LRPAP1, ZSWIM5, THAP7, CYBRD1, PBLD, RUFY3, RCL1, CHST9, TBCD, AZU1, COL4A5, ZW10, UIMC1, IL23A, DNAH1, MAGEL2, H2BC10,
ISYNA1, MUC3A, PCYT1B, SAFB, ECHS1, ZYX, ZNF593, SLC60A2, UPK2, FAM133B, PHYHIP, PDE6G, POLK, CCDC134, RPP14, LSAMP, AEN, DSN1, LIMA1, TRAF7, ELMOD2, VENTX, CROT, ENO4, CEACAM19,
PCCA, RAB30, BPTF, GABRP, CREBZF, MPDU1, FUOM, CNTN4, C8orf34, P2RX4, INTS11, PUM2, KMT5A, DNAJC11, TACR3, RBM47, LARP4, PDZD4, TGFBR1, AK1, G2E3, LMTK3, ZNF213, TACC3, BRD10,
TOR1B, ZFX, RAB40A, TAF3, ZNF628, SCAF8, CMIP, MYRF, PPP1R14A, STK11, HMGB3, KAT14, NCAPH, OS9, KIF13A
